Organism: Homo sapiens
Source: Enrichr library LINCS L1000 Chem Pert
Set type: genes differentially expressed after treatment with a drug or compound
Resource: https://clue.io/

Up-regulated or higher (44):
CAPG, HLF, ATP6V0A2, HAB1, CDC14B, EHMT1, FDPS, DPM2, LAP3, CACNG5, F11R, DHRS12, CHMP1B, NRXN2, C2, HLTF, XPNPEP2, AOX1, CNPY2, CACNG4, CARMIL1, ILK, CD33, AK2, HSPH1,
CLCNKB, APMAP, DAZAP2, TAF7L, CREB1, ADH5, GHR, CFH, GNA15, PKP3, HDC, PPP2R5D, C6orf62, DEFB1, CTRB2, CCL5, ADAM20, CAMK2B, APOE

Down-regulated or lower (26):
- ASGR1 (asialoglycoprotein receptor 1)
- B3GALT4 (beta-1,3-galactosyltransferase 4)
- CDC45 (cell division cycle 45)
- COPS8 (COP9 signalosome subunit 8)
- COPZ1 (coat protein complex I subunit zeta 1)
- DHRS2 (dehydrogenase/reductase 2)
- DPYD (dihydropyrimidine dehydrogenase)
- FOXG1 (forkhead box G1)
- IFRD1 (interferon related developmental regulator 1)
- KCNJ12 (potassium inwardly rectifying channel subfamily J member 12)
- KRT10 (keratin 10)
- MTCL1 (microtubule crosslinking factor 1)
- NAV2 (neuron navigator 2)
- NRIP2 (nuclear receptor interacting protein 2)
- NRIP3 (nuclear receptor interacting protein 3)
- NTRK2 (neurotrophic receptor tyrosine kinase 2)
- PLEKHH3 (pleckstrin homology, MyTH4 and FERM domain containing H3)
- PRB1 (proline rich protein BstNI subfamily 1)
- RPAIN (RPA interacting protein)
- RPL28 (ribosomal protein L28)
- TMCO1 (transmembrane and coiled-coil domains 1)
- TUBB6 (tubulin beta 6 class V)
- UBE3C (ubiquitin protein ligase E3C)
- WASHC3 (WASH complex subunit 3)
- ZNF821 (zinc finger protein 821)
- ZNF83 (zinc finger protein 83)

Gene list: CPC008 MCF7 6H-ncgc00167094-01-10.0
